cysteine GSE62673 mcf7:167
Homo sapiens, Enrichr library MCF7 Perturbations from GEO

Study: GSE62673
Set type: genes differentially expressed in MCF7 cells after a perturbation
Resource: http://www.ncbi.nlm.nih.gov/geo/

Up-regulated or higher (300):
ASS1, LIAS, RPS6KA2, AIRIM, IFRD1, RAB11FIP1, SASH1, MT1F, GARS1, TAF1A, DNASE2, THAP9-AS1, BCL6, ZNF227, PPP4R3B, SLC1A4, CLK4, MEX3C, ZNF140, BBOF1, NCK1, GTPBP2, PBLD, MARS1, CHAC1,
CCL20, ZNF516, MED23, AP1AR, ULBP1, RND3, SLC7A11, ZNHIT6, COBLL1, ASNS, RSBN1, DENND4A, VPS37C, DDIT4, MID1IP1, LYRM9, CELSR2, LONP1, GFOD1, TLN1, BIRC3, TGFBI, RBM7, MT1HL1, SLC26A2,
MARF1, SAT1, LRRC8D, TARS1, PLCL1, LARP1, ZC2HC1A, STC2, ALDH3B2, PMAIP1, CIRBP, ZC3H7A, POLG2, FUT1, CCT6B, GAB2, ATXN1, LRIF1, INHBE, EPRS1, PYROXD1, TRIM36, TNFAIP3, RSL24D1, GNA14,
TOB2, CBLL1, KDM7A, PRNP, TIMP4, TXNIP, RBCK1, VEZF1, LACTB2, VLDLR, JUN, GRB10, COQ4, CCDC6, S100P, MTR, NFE2L1, QTRT2, BBC3, DDIT3, PPM1E, UBE2L6, CDC42EP1, ZNF195, YPEL5,
AKR1C2, WARS1, PLAC1, CLK1, SLC1A5, ELAPOR1, TOMM20, RELB, EAPP, IFIT1, CARS1, DSCAM, ARID4A, VEGFA, ATG14, HMOX1, TBC1D16, DCTN4, SLC7A5, IGFBP4, ZFAND1, NFIL3, RNF187, GDF15, TFRC,
ADGRG1, ZFP69B, MT1X, FTH1, DYRK1B, CBX4, RUNDC3B, ZCCHC8, CITED2, RNF146, SNAPC1, ZNF12, IMPACT, ATF3, PCGF1, SERPINA3, GPR37L1, DIRAS2, ZNF184, CDK7, XPOT, ZNF33B, TXNL4B, ZNF263, HERPUD1,
FILIP1L, CARF, SMG1, ZNF322P1, SHMT2, SOCS2, N4BP3, SLC6A9, KCNE4, HAX1, F7, SH3BP5, CAMTA2, UST, CLGN, EIF4EBP1, UPF3B, ADM, OGT, AARS1, SH3GLB2, EFHD1, TIMM44, CAP2, DEPTOR,
EIF1, CLIC4, TRIB3, ITGA2, HLCS, ANKRD11, SLC19A2, FLNB, AKR1C1, WDR45, MTHFD2, MOCOS, WDR43, COLGALT2, MT2A, RNF113A, TSC22D3, MAZ, IARS1, COL6A3, MOCS2, TMEM268, SNHG32, ABCA12, RNF41,
JUNB, ZNF571, AGA, PPP1R15A, SGK3, TES, PYCR1, KLHL24, WDR45B, DDX42, DCLK1, C8orf33, ABHD2, ETS2, PKD1P1, OPLAH, MTIF2, IFT140, SARS1, EIF3CL, NUPR1, SGPP1, CD55, N4BP2L2, H2BC8,
SLC3A2, FZD4, TRMT11, WDR33, ATF4, TOM1L1, ZNF331, COG5, NAV2, RIOX2, TIMP3, SINHCAF, EPHX1, R3HDM2, TP53, TMEM267, EFNA1, RCN1, KLF5, LMO4, KLF10, DDX21, PHGDH, SGPL1, DHRS3,
WBP2, H2AC7, GATAD1, PLEC, SLC25A36, NAPA, PIP5K1B, PLD3, CIRSR, HSPA13, BTG2, UFM1, NPIPA1, KCTD15, ATP2C2, CEBPG, CEBPB, MT1H, PRKCSH, SLC16A6, GADD45A, CCDC170, SOS1, KDM4A, PCK2,
IQCB1, AMOTL2, DHRS2, TTLL1, ULK1, PSPH, YARS1, PRMT3, LARS1, FIP1L1, SLC7A1, STRN4, PNRC1, ACVR2A, GCC1, H4C8, SLC43A1, ZNF217, SH3BP2, IRF9, KDM6B, FNBP4, RIGI, CBS, CCNG2

Down-regulated or lower (300):
MKLN1, CASP8AP2, CCHCR1, TUBA4A, TK1, XPO4, KIFBP, HSPE1, DNAJA1, FASTKD1, RAB32, SMCO4, ADD3, TNFRSF11B, SNRPF, POLQ, SELENOW, ALDH9A1, SRGAP2, POLA2, S100A4, CLIC3, ATAD2, CRIPT, SPC25,
GINS2, JAG2, ALDOC, TRIP13, LIN7A, EAF2, HYAL2, HSPA2, NELL2, POLA1, IER3, HTRA1, SAP130, MSMO1, RAB8A, PPP1R10, PYGL, SNRNP40, SLC12A2, TUBB6, MTMR11, FKBP1B, CTSV, DIPK1A, RPP30,
STXBP1, FABP5, RBM4B, ADORA2B, YARS2, HSPH1, LRP8, MUM1, IDH3A, MBOAT2, TDRD7, ASRGL1, RGS19, RRM2, ASF1B, BORCS8, ENO2, TMPRSS4, SUV39H2, BACE2, HSPA8, CIAPIN1, TMSB15A, POP5, NCAPD3,
SLCO4A1, ZNF551, KDELR3, SEPTIN8, TUBB3, CCNE2, KCNJ8, ACAT2, DHX9, MLX, GINS1, ACD, FEN1, FA2H, BGLAP, HSPA4L, PSMG1, GPR157, ZNRD2, MELK, PDCL, TMEM121, GNG4, EIF5, SLC25A10,
MAGED4B, NXN, RRM1, CHORDC1, TPST1, MMD, KCNS3, BRINP3, BPGM, PSMD1, HYAL3, RAB27A, RFC3, NDUFS6, KCNH2, HES1, POLE, DCTN5, CYB5B, ALG6, NDRG1, HSD17B4, DONSON, MCM5, TARP,
RIDA, INSIG1, FAM111A, LOXL1, SPAG5, QPRT, DARS2, CTNNAL1, GSTO1, LDHB, RAB8B, ACYP1, OPN3, CDKN3, SLC68A1, COCH, TACC3, PLK4, MCM10, ZNF266, TASOR, GALK1, PCDH7, TNFSF9, SERPINH1,
SKP2, PREP, ERCC6L, ORC1, CHRNA5, PCNA, TUBB4B, FANCA, BLM, CPAP, MRPL39, NCAPH, NSDHL, CAMTA1, NCAPG2, PBK, EFEMP1, WDR76, TSPAN6, CENPQ, CSRP2, GNGT1, SAMHD1, PTTG1, RGS16,
COPS4, NES, EXOSC9, STIP1, TRAPPC4, RAD54L, EBP, GHR, COA3, CORO1A, TBL3, CAMK1, HSPA1A, AKAP12, NUP85, TRIP6, CCNJL, ZGPAT, TUBB2A, MINPP1, RALB, ZMYM3, CLPB, CENPI, DOLK,
CBR1, TFDP1, NEMP1, ACOX2, MRPS28, FHOD1, NFE2L3, OIP5, KIFC1, USP39, NECTIN3, PASK, HSPA1B, INTS8, TPST2, SALL2, CCDC86, DNA2, MICB, IL17RB, PDE9A, ILKAP, CHEK1, FN3KRP, RFWD3,
FGD1, RBM14, RHBDF2, PLEKHO1, LHX2, RECQL4, PDK3, DSN1, ITGAE, CDC6, THAP10, GINS4, FDPS, TUBB, NTAN1, NCAPG, DTYMK, EIF5A2, P4HA2, CHMP7, FANCG, CARHSP1, CYBC1, FAM120C, GLCE,
RFC5, KCNN4, MCM2, TUBG1, PMP22, GMNN, FBXO9, ABHD3, DYNLL1, FIRRM, TMEM106C, RCC1L, SFN, SHCBP1, ZWINT, MICALL2, NDUFA8, FAM114A1, CENPM, CORO1C, PSMB6, EXTL2, SAC3D1, PNP, RALA,
PCID2, UTP18, RUSC1, BTG3, SLC61A1, RPP40, GNB5, RFC2, RFC4, ERCC3, ARMCX2, ECI2, HAUS7, ASCL1, SNRNP25, AHSA1, HSD17B11, GLUL, EXOC5, MGC12488, SPG7, ORMDL2, TRAPPC3, HAT1, ACKR3
